# Crispr-Assisted Detection Rna-Protein Living GSE137556 1

Organism: Homo sapiens
Source: Enrichr library RNAseq Automatic GEO Signatures Human
Set type: genes differentially expressed between conditions of a GEO RNA-seq study

Up-regulated or higher (250):
CCAR1, SLC1A3, SFPQ, TYW3, TIMM21, ALKBH8, NBPF20, MRPL58, SRSF7, UBE2V2, PEA15, HNRNPM, RRP12, PPP1R15A, EP400P1, GPATCH4, SCO1, NVL, FARSA, DNAJC11, MRPL1, TIMM8B, CPSF2, MRPL20, MRPS18A,
SSBP1, KPNA4, MRPL9, LIN52, RFWD3, LSM4, PFDN1, RNF114, UBE2L3, SNRPE, AMH, WDR73, SRSF1, RP9, SRFBP1, RERE, PRPF39, TRMT44, DIAPH3, LRRC47, MTCL3, MRPS17, GPAM, NDUFAF2, OGFOD1,
HSPA4, SPRTN, EIF3J, MRPS10, TARDBP, PA2G4, NOP2, PSMD7, HSP90AA1, ALYREF, BYSL, DDX23, TIMM17A, ZSWIM9, NSRP1, KRTAP5-2, NMNAT1, GEMIN2, MYH3, EWSR1, MRM2, PTBP2, CCDC86, PSMA2, PFDN2,
CABLES1, EIF2S1, LLNLR-304A6.2, NOL11, NOL7, DNAH17, PRPS1, AIRIM, EXOSC9, SNRPG, TIGAR, COX11, AATF, ZNF768, COL12A1, AIFM1, NTMT1, ZC3HC1, TRIAP1, QRSL1, NFKBIB, GLRX3, UPF3B, TCOF1, CCDC43,
BRIX1, ZBTB21, PHB1, RIMS2, ATG101, AKAP8L, NAA15, PNO1, TRA2A, QTRT2, UTP20, HSPA1A, POLR1F, ZCCHC10, CYCS, CCT5, USP39, RAD51C, PSMD12, NDUFS6, HSD17B10, MRM3, SRRT, PUF60, HSPE1,
ZNG1F, PSMD1, PARL, FUS, TMEM11, MRPL39, METTL2A, HDGF, IFIT2, PSMC1, RCAN1, SAFB, ANKRD1, RNF40, PPP2R2A, NDUFAF4, SLIRP, DNAJC7, RUVBL1, TSR2, POLR3K, MIX23, CBLL1, CCDC137, PPM1D,
MRPL47, PHAX, EBNA1BP2, LARS2, GTPBP4, SAFB2, DDX47, MAGOHB, ABT1, DHX9, NUDC, PRPF3, DCAF13, GNL2, TIMM23, UNC119B, UTP18, ZC3H18, KRI1, UTP3, PUS1, NDUFA12, DDX46, MTO1, PRPF38B,
NOL12, LRRC59, TIMCC, CHORDC1, PSMD11, TIMM22, TTC4, SNRNP70, U2AF1, TAGLN2, C1orf52, CCDC59, STIP1, AHSA1, RRP7A, OBI1, UTP14A, COA7, SRA1, CHAC2, ZNF326, LAMTOR5, JMJD6, TOMM22, HSPA14,
RSRC2, NEXN, MRPS18C, RRS1, DMPK, TACO1, VPS25, FTSJ3, MRPL13, EMG1, ZRSR2P1, MAGOH, MRTO4, ETNK1, CDKN2AIP, PSMC2, TDP2, VTA1, CBX6, MRPL46, DNTTIP2, LLPH, MTG2, GRWD1, NDUFAF8,
RRP15, PPP1R7, ATAD3B, MRPS28, CDC25A, NMT1, LSM6, BCCIP, HSPH1, PDRG1, DFFA, PSMC3, ABRAXAS2, PNPT1, MRPS9, SNRNP40, MAD1L1, DNAJB6, TWNK, SAP18, PEF1, DNAJA1, DDX10, CEBPZ, NME1

Down-regulated or lower (250):
SPCS3, FBXO25, SEC24D, AP2A1, PLPP5, PDIA4, STC2, LOC102724560, DNAJC10, SOX4, P4HA2, HSP90B1, EDEM1, ZDBF2, EPHA4, GMCL1, ZBED3, EPRS1, ABCA5, PDK2, WIPI1, SSR1, TTC31, AC240274.1, SLC1A4,
POU4F1, SLC7A5, ARAP1, SLC37A4, KLHDC2, JDP2, ALDOC, TMED10, ANTXR2, TMEM41B, RP11-468E2.1, ALDH6A1, R3HDM2, UBXN6, PFKL, CERS2, N4BP2, VAMP2, ABRAXAS1, ATP2A2, DHPS, ZNF248, SH3GLB2, RRM2, STC1,
IL6ST, SSR3, SLC5A3, MIA3, DPYSL4, NDRG1, DERL3, SMARCA1, DNAJB9, PCDH9, TBL1X, FN1, MPI, P4HA1, VEGFA, CCPG1, CRELD1, PAQR8, TMEM50B, MTMR4, AHCYL1, SLC38A2, RP1-152L7.5, OAT, FAM114A1,
BTBD2, PCDH10, EIF1, AK4, SAT1, JAG1, SLC7A11, ARFGAP3, VLDLR, LIG1, PDK1, PGK1, SLFN11, TES, TNIP1, STARD4, TMEM87B, BBS2, MICAL2, ASNS, DNAJB11, ERO1B, STOX2, TLNRD1, SDF2L1,
SLC33A1, HSPA5, MKNK2, SHMT2, FGFR2, OGFRL1, FNDC3A, PTPN13, RPS6KA2, CRELD2, GFPT1, CALR, ARFGEF3, SLIT2, ATP2B1, CEBPG, PCK2, XBP1, HERPUD1, C14orf132, C21orf58, NSUN5P1, LOXL2, H1-0, SNX5,
C2CD5, WSB1, UBE2Q2, STX12, NBPF1, WDR6, DDIT4, P4HB, PGM3, PDIA3, FKBP2, HOXA13, SETX, SLC38A1, MAGED4B, H6PD, IBTK, AKR7A2, CDK2AP2, RHOB, CALCOCO1, MED12, TTC3, DDIT3, EDIL3,
NRP1, SGK3, ASNSP1, ROBO1, LRP1, USO1, CUL7, VCAN, HOOK1, TIMELESS, GMPPB, PGM1, ATP11C, SEPTIN5, TTYH3, MTHFD2, BNIP3L, LENG8, SLC25A6, TRIM5, RAB5B, ERO1A, PTPRA, SERINC5, ALDOA,
MAP1B, C1orf21, MARK4, SLC35E2B, TXNDC11, PYCR1, BNIP3, HOXC4, SUCO, DOCK4, TRAM1, PIK3R2, CARS1, H2AX, CANX, PLXNB2, NUCB2, EVL, PBX2, CREB3L2, ATF6B, ZNF33B, PSAT1, CTH, TMED7,
CDCA7L, HYOU1, TUB, MYC, NRN1, FLT1, MNMIP1, MANF, ADGRL2, ACTG1, PDIA6, PKD2, QARS, PHGDH, HSPA13, TMEM263, SEL1L, COL14A1, PJA2, DSC2, LARP1B, PRSS12, PPP1R3E, NIN, ZNF608,
FSTL1, TRAM2, PAM, PLOD2, FAM107B, AARS1, SLC25A36, GAPDH, SESN2, PDE4DIP, EBF2, PPFIA4, SLC1A5, DNAJC3, PPOX, RMI2, MYO15B, SEC61A1, UACA, CREB3L4, JUP, PLCG1, SLC39A14, ROBO2, SLC7A1

Study: GSE137556
